Up-regulated Genes In Cortex Of 10 Mon HD Q140 Mice Vs Q20 GSE78272
Mus musculus, Enrichr library HDSigDB Mouse 2021

Study: GSE78272
Set type: gene signatures collected for Huntington's disease research
Resource: https://www.hdinhd.org/

Genes (259):
Serpind1, Gabarapl1, Tusc3, Tm4sf1, Lox, Rnf26, Tmprss5, Tap1, Galnt11, Alx4, Txndc5, Extl2, Slitrk1, Bmerb1, Fam180a, Bcl7b, Slc6a12, Ptgfr, Slc25a38, Thbs1, Slc6a13, Spata2, Osr1, Psme2, Amer3,
Bgn, C1qtnf1, Mb21d2, Nudt4, Wfikkn2, Ccs, Cyp4x1, Selenoo, Drc1, Mfap4, Bmx, Actr1a, Ciart, Pdk2, Mgrn1, Gjb2, Kcnc4, Fmod, Fxyd6, Acta2, Flot1, Sned1, Fkbp1b, Slc5a5, Parm1,
Ubb, Ssx2ip, Akr1a1, Tasl, Olfml2a, Gbp2b, Csrnp2, Tmsb10, Pcyox1, Enpp6, Fgfbp1, Poc1a, Cend1, Fgl2, Slc12a7, Optn, Ykt6, Cfhr4, Stmn2, Colec12, Myoc, Polr2a, Arsb, Tpi1, Tmub2,
Zc3h6, Snap47, Ptprk, Ppp2r1a, Snd1, Polr2f, Aebp1, Rnasek, Ak1, Slc22a8, Sae1, Kif18a, Rnd1, Tmed9, Pde1a, Antxr2, Gpd1l, Olfm2, Fat4, Cdh18, Vps4a, Trbc1, Tacc2, Bdh1, Aldoa,
Slc26a7, Scfd2, Itih2, Gng3, Nudcd3, Col1a2, Sema3a, Spp1, Ptgds, Stx12, Dyrk3, Dctn2, Nicn1, Cwc27, Coq10a, Met, Spryd3, Rnf220, Vim, Slc13a4, Tbl1xr1, Islr, Serpinf1, S100a10, Gng11,
Thy1, Mrnip, Mrgprf, Cyp1b1, Nipsnap1, Ptprn2, Dact2, Omd, Cops7a, Cdh10, Mgp, Fgf10, Prkacb, Smyd4, C2, Fbxo16, Mir22hg, Rab4b, Efemp1, Atp6v1g2, Dusp16, Lrfn5, Lepr, E2f2, Map1lc3a,
Uaca, Gypc, Myl9, Cuedc2, Fabp3, Kcnj3, Cd74, Bmp6, Ercc3, Tagln, Bche, Mef2c, Thbs2, Barx2, Mrc2, Tpm2, Coch, Prune2, Fbn1, Cdh1, Htr5a, Rab33a, Ppp5c, Prg4, Lrsam1,
Iscu, Wwp2, Tceal3, Myh11, Mlip, Ptgdr, Tbrg1, Phyhip, Slc25a12, Lama4, Col9a2, Trim32, Wdr83os, Wbp2, Sdr39u1, Anxa1, Map3k21, Smyd2, Tbx15, Slc13a3, Flnc, Slc47a1, Ap2m1, Tmem59l, Gstm7,
Ube2e2, Psmc2, Flywch1, Acy3, Rab3a, Anpep, Ctsl, Cd151, Slc6a15, Marchf1, Greb1l, Ogn, Rtl8a, Ntsr1, Fbxo6, Sord, Prr16, Crabp2, Cp, Pink1, Zwint, Trappc9, Apod, Dctn6, Cped1,
Ninl, Bid, Tomm34, Gstt1, Foxc2, Mtmr7, Bmp5, Prdm8, Slc45a3, Mpzl2, Emp3, Scg5, Col3a1, Tgfbr3, Flot2, Hunk, Wls, Lrrc4c, Mrc1, Serping1, Ifitm2, Rpusd1, Sh2d3c, Azin2, Aldh1a2,
Smim26, Psmc3, Lum, Chdh, Rbm3, Klc1, Rab11b, Slc22a2, Slc22a6
